Set: CPC006 THP1 6H-auranofin-10.0
Species: Homo sapiens
Database: Enrichr library LINCS L1000 Chem Pert
Set type: genes differentially expressed after treatment with a drug or compound
Resource: https://clue.io/

Up-regulated or higher (114):
- HOXB8 (homeobox B8)
- ARIH1 (ariadne RBR E3 ubiquitin protein ligase 1)
- P4HA2 (prolyl 4-hydroxylase subunit alpha 2)
- KIF18B (kinesin family member 18B)
- ANK2 (ankyrin 2)
- HOMER2 (homer scaffold protein 2)
- ZNF512B (zinc finger protein 512B)
- NPBWR2 (neuropeptides B and W receptor 2)
- GYS1 (glycogen synthase 1)
- HSP90B1 (heat shock protein 90 beta family member 1)
- AASS (aminoadipate-semialdehyde synthase)
- PSTPIP2 (proline-serine-threonine phosphatase interacting protein 2)
- NABP1 (nucleic acid binding protein 1)
- CROCC (ciliary rootlet coiled-coil, rootletin)
- ANGEL2 (angel homolog 2)
- RAB3GAP2 (RAB3 GTPase activating non-catalytic protein subunit 2)
- ITGA8 (integrin subunit alpha 8)
- LLPH (LLP homolog, long-term synaptic facilitation factor)
- PNLIPRP2 (pancreatic lipase related protein 2 (gene/pseudogene))
- FGF14 (fibroblast growth factor 14)
- AURKA (aurora kinase A)
- CCDC59 (coiled-coil domain containing 59)
- BTD (biotinidase)
- KIRREL1 (kirre like nephrin family adhesion molecule 1)
- PMP22 (peripheral myelin protein 22)
- KLHL26 (kelch like family member 26)
- ASMTL-AS1 (ASMTL antisense RNA 1)
- BCL7C (BAF chromatin remodeling complex subunit BCL7C)
- KRT4 (keratin 4)
- NR0B1 (nuclear receptor subfamily 0 group B member 1)
- CCND2 (cyclin D2)
- DICER1 (dicer 1, ribonuclease III)
- ART1 (ADP-ribosyltransferase 1)
- PMPCA (peptidase, mitochondrial processing subunit alpha)
- GPD2 (glycerol-3-phosphate dehydrogenase 2)
- TAF1A (TATA-box binding protein associated factor, RNA polymerase I subunit A)
- GTF2E2 (general transcription factor IIE subunit 2)
- ABCC6 (ATP binding cassette subfamily C member 6)
- CD164 (CD164 molecule)
- HNF4G (hepatocyte nuclear factor 4 gamma)
- EIF2B3 (eukaryotic translation initiation factor 2B subunit gamma)
- PRCP (prolylcarboxypeptidase)
- DNAJC9 (DnaJ heat shock protein family (Hsp40) member C9)
- UTP14A (UTP14A small subunit processome component)
- IL17RC (interleukin 17 receptor C)
- ABCA5 (ATP binding cassette subfamily A member 5)
- NR0B2 (nuclear receptor subfamily 0 group B member 2)
- CDHR1 (cadherin related family member 1)
- TGFB2 (transforming growth factor beta 2)
- ODR4 (odr-4 GPCR localization factor homolog)
- NPRL2 (NPR2 like, GATOR1 complex subunit)
- UBQLN2 (ubiquilin 2)
- PHGDH (phosphoglycerate dehydrogenase)
- PTK2B (protein tyrosine kinase 2 beta)
- NTRK2 (neurotrophic receptor tyrosine kinase 2)
- ENPP1 (ectonucleotide pyrophosphatase/phosphodiesterase 1)
- DTL (denticleless E3 ubiquitin protein ligase adapter)
- MAB21L1 (mab-21 like 1)
- UBE2C (ubiquitin conjugating enzyme E2 C)
- IGHM (immunoglobulin heavy constant mu)
- IGF1R (insulin like growth factor 1 receptor)
- ANGPT2 (angiopoietin 2)
- APBA1 (amyloid beta precursor protein binding family A member 1)
- NOLC1 (nucleolar and coiled-body phosphoprotein 1)
- ST3GAL6 (ST3 beta-galactoside alpha-2,3-sialyltransferase 6)
- APOE (apolipoprotein E)
- ATP6V0A1 (ATPase H+ transporting V0 subunit a1)
- NOS3 (nitric oxide synthase 3)
- ALMS1 (ALMS1 centrosome and basal body associated protein)
- CDC14B (cell division cycle 14B)
- DYRK2 (dual specificity tyrosine phosphorylation regulated kinase 2)
- ABCA6 (ATP binding cassette subfamily A member 6)
- PRKCI (protein kinase C iota)
- ERLIN1 (ER lipid raft associated 1)
- NPR2 (natriuretic peptide receptor 2)
- CILP (cartilage intermediate layer protein)
- BTN2A2 (butyrophilin subfamily 2 member A2)
- TNK2 (tyrosine kinase non receptor 2)
- REEP5 (receptor accessory protein 5)
- COPS8 (COP9 signalosome subunit 8)
- CARMIL1 (capping protein regulator and myosin 1 linker 1)
- RARB (retinoic acid receptor beta)
- ITGB3 (integrin subunit beta 3)
- SMYD3 (SET and MYND domain containing 3)
- FBXL12 (F-box and leucine rich repeat protein 12)
- RAD50 (RAD50 double strand break repair protein)
- HUS1 (HUS1 checkpoint clamp component)
- C11orf71 (chromosome 11 open reading frame 71)
- HSPH1 (heat shock protein family H (Hsp110) member 1)
- ZNF586 (zinc finger protein 586)
- CD44 (CD44 molecule (IN blood group))
- EI24 (EI24 autophagy associated transmembrane protein)
- DMWD (DM1 locus, WD repeat containing)
- BIN1 (bridging integrator 1)
- MELK (maternal embryonic leucine zipper kinase)
- NR2F6 (nuclear receptor subfamily 2 group F member 6)
- CLIP1 (CAP-Gly domain containing linker protein 1)
- CDK5RAP3 (CDK5 regulatory subunit associated protein 3)
- FAM168A (family with sequence similarity 168 member A)
- FAM149B1 (family with sequence similarity 149 member B1)
- DIPK2B (divergent protein kinase domain 2B)
- ADH5 (alcohol dehydrogenase 5 (class III), chi polypeptide)
- FGA (fibrinogen alpha chain)
- ATXN1 (ataxin 1)
- CDH3 (cadherin 3)
- HEMK1 (HemK methyltransferase 1, mitochondrial release factors N(5)-glutamine)
- EPS8 (EGFR pathway substrate 8, signaling adaptor)
- DOCK9 (dedicator of cytokinesis 9)
- NALF2 (NALCN channel auxiliary factor 2)
- ATP6V1E1 (ATPase H+ transporting V1 subunit E1)
- AQP1 (aquaporin 1 (Colton blood group))
- BBX (BBX high mobility group box domain containing)
- ABCD3 (ATP binding cassette subfamily D member 3)
- CAP2 (cyclase associated actin cytoskeleton regulatory protein 2)

Down-regulated or lower (73):
- CD68 (CD68 molecule)
- MTCL2 (microtubule crosslinking factor 2)
- AGGF1 (angiogenic factor with G-patch and FHA domains 1)
- SERPINA6 (serpin family A member 6)
- TSR3 (TSR3 ribosome maturation factor)
- FLNB (filamin B)
- PPARG (peroxisome proliferator activated receptor gamma)
- DOHH (deoxyhypusine hydroxylase)
- SLC38A6 (solute carrier family 38 member 6)
- ERC2 (ELKS/RAB6-interacting/CAST family member 2)
- ATG3 (autophagy related 3)
- ABI2 (abl interactor 2)
- BCL6 (BCL6 transcription repressor)
- MINDY1 (MINDY lysine 48 deubiquitinase 1)
- HFE (homeostatic iron regulator)
- CTSD (cathepsin D)
- ACO2 (aconitase 2)
- DAZAP1 (DAZ associated protein 1)
- DCAF8 (DDB1 and CUL4 associated factor 8)
- COA1 (cytochrome c oxidase assembly factor 1)
- PPOX (protoporphyrinogen oxidase)
- KCNS3 (potassium voltage-gated channel modifier subfamily S member 3)
- ANO10 (anoctamin 10)
- ZNF451 (zinc finger protein 451)
- TCF20 (transcription factor 20)
- AKR7A3 (aldo-keto reductase family 7 member A3)
- ETF1 (eukaryotic translation termination factor 1)
- CD8A (CD8 subunit alpha)
- CHGA (chromogranin A)
- GALR1 (galanin receptor 1)
- BNIP3 (BCL2 interacting protein 3)
- CCNF (cyclin F)
- CPNE6 (copine 6)
- SMNDC1 (survival motor neuron domain containing 1)
- DBR1 (debranching RNA lariats 1)
- EIF5A (eukaryotic translation initiation factor 5A)
- APRT (adenine phosphoribosyltransferase)
- PAPPA2 (pappalysin 2)
- ARL1 (ARF like GTPase 1)
- CD86 (CD86 molecule)
- ANAPC5 (anaphase promoting complex subunit 5)
- CCND3 (cyclin D3)
- BMP2K (BMP2 inducible kinase)
- CLEC7A (C-type lectin domain containing 7A)
- BHMT2 (betaine--homocysteine S-methyltransferase 2)
- IARS2 (isoleucyl-tRNA synthetase 2, mitochondrial)
- EDNRB (endothelin receptor type B)
- SRC (SRC proto-oncogene, non-receptor tyrosine kinase)
- CLTB (clathrin light chain B)
- PLSCR2 (phospholipid scramblase 2)
- HDAC3 (histone deacetylase 3)
- DNTTIP2 (deoxynucleotidyltransferase terminal interacting protein 2)
- COPB2 (coat protein complex I subunit beta 2)
- BBS4 (Bardet-Biedl syndrome 4)
- CNPPD1 (cyclin Pas1/PHO80 domain containing 1)
- EIF4B (eukaryotic translation initiation factor 4B)
- ARID5B (AT-rich interaction domain 5B)
- FH (fumarate hydratase)
- PRX (periaxin)
- BAD (BCL2 associated agonist of cell death)
- CENPC (centromere protein C)
- GPHN (gephyrin)
- BRD3OS (BRD3 opposite strand)
- LSR (lipolysis stimulated lipoprotein receptor)
- CNOT4 (CCR4-NOT transcription complex subunit 4)
- HDAC6 (histone deacetylase 6)
- AAK1 (AP2 associated kinase 1)
- NPM1 (nucleophosmin 1)
- SOD2 (superoxide dismutase 2)
- EML3 (EMAP like 3)
- PFKL (phosphofructokinase, liver type)
- ACRV1 (acrosomal vesicle protein 1)
- HTR3A (5-hydroxytryptamine receptor 3A)
